Assess Antipsychotic Use Dementia GSE149611 3
Homo sapiens, Enrichr library RNAseq Automatic GEO Signatures Human

Study: GSE149611
Set type: genes differentially expressed between conditions of a GEO RNA-seq study

Up-regulated or higher (250):
ATP6V1F, RPUSD1, SSR4, RPL10A, KLHL25, LIG1, RPL28, ACAP3, RPL18A, POLE, KIF18B, FIS1, CIRBP, RPS19, ELOB, TRMT61A, UBA52, RPL23AP42, SF3B5, TUBB, PMF1, CD248, RADIL, NDOR1, WDR83OS,
MAP1S, NICOL1, JUN, ITGB1P1, DRAP1, RPLP1, PSMC3, POLR2I, ZNF446, NME1-NME2, NUDT1, LAGE3, SLC52A2, UQCR10, RTEL1-TNFRSF6B, CCDC106, UNK, SCARF2, COX5B, TIMM50, ATP5ME, MED16, PSMB4, TUBA1B, ATP5F1D,
UQCRQ, KMT2B, RPS28, RPL35, RPL13A, TUBB3, RPL19, SERF2, SH3GL1, SNRPD2, URAHP, TMED1, BRAT1, RPL15, RPL18, SORBS3, CCDC74B, NBEAL2, POLR1H, DUS3L, ZNF513, COX8A, NAA38, C19orf53, CHTF18,
RPS17, LAMTOR4, AC009950.1, KHSRP, ATOX1, BCL9L, COX6A1, SARS2, RPS14, UHRF1, NR4A1, TMEM259, TIMP1, PHRF1, RPL38, CORO7, BLOC1S1, PRR22, RPL3, RPS8, DCAF15, WDR90, SAP30BP, FASN, EDF1,
RPL37, RANBP1, GTPBP6, RPS10, POLR2L, TROAP, FAM32A, RHOT2, LRP3, AC012314.4, MAN2C1, PKD1P6, RPS9, CCDC167, TSPO, LGALS1, ZNF358, ZNF574, RNF126, NDUFA11, NDUFA13, INTS1, RP11-1212A22.1, PKMYT1, TMEM208,
CLDN22, UQCR11, ANAPC11, PIDD1, AC012314.6, ZNF653, RPL29, CLUH, SLX1A, AC012314.2, PRR12, POLR2E, RPS15, SBNO2, CPSF4, RPS28P7, TRMT112, H3P6, MYL6, SBF1, FMC1-LUC7L2, PSMB3, SLC12A9, RPL36, TRIM46,
RPS5, RNF44, TK1, PHPT1, CDC37, ERF, NDUFB11, GSN, RPS11, MRPL17, GLYCTK, FAU, NME1, OST4, AC012314.3, CIAO2B, RPL12, NINL, FRS3, H2AX, RPS16, CASKIN2, PSMB6, GAPDH, CKB,
LAMTOR2, POLR2J, COX4I1, BOLA2, RPS26, AC012314.1, UBALD1, JUNB, EGR1, IFI27L2, TUBA1A, PI4KAP2, AGPAT2, SNX8, RAI1, CCDC78, TP53I13, SF3A2, SAC3D1, SP2, SDC1, PSMB10, AC012314.5, RAVER1, TUT1,
MRPL53, PSMA7, CELSR1, BOLA2B, CCDC12, SNRPC, RPLP0, TMSB10, AKAP8L, H1-10, CHAF1A, SCO2, RPS21, GIGYF1, C12orf57, SEMA4C, TMEM147, ROMO1, LRRC8A, RACK1, AGRN, RPL10, ADAMTS7, LENG8, MYL6B,
PHB1, LSM7, DCUN1D3, RPLP2, QTRT1, TELO2, ELOF1, FKBP2, LMF2, PER1, PPIB, RPS2, CORO6, NDUFA7, PRMT1, NDUFA2, LRRC14, SRP9P1, EFHD2, NOP16, KLHL17, CYB5R3, ABHD17A, MVP, TOLLIP

Down-regulated or lower (250):
ABI2 AC006509.7 AC069282.6 AC097374.2 ADAM22 ADAMTS3 AGGF1 AGL AGO3 AKT3 ALG10B AP1S2 ARL10 ARL5A ARL8B ATF7IP ATM ATP11B ATP8A1 ATRNL1 BICC1 BIVM BMI1 BMPR2 BRCA2
BRWD3 C6orf62 CACNA2D1 CASD1 CBFB CCDC14 CCDC88A CCNI CDC14B CDK6 CFAP44 CHML CNTLN CPD CRLS1 DCBLD2 DCLK1 DCP2 DDAH1 DESI2 DLG1 DMXL2 DNAJC3 DPY19L1 EFR3A
EGLN1 EIF2AK2 EML4 ENAH ETNK1 EVI5 EXT1 FAABTP FAM171B FAM199X FAM3C FAM8A1 FERP1 FGF23 FMNL2 FRA10AC1 GCC2 GCH1 GEN1 GLS GLYAT GMCL1 GNAQ GNB4 GOLM2
GOPC GPR137C GPR180 GPRIN3 GSK3B GSTCD GTF2IP4 GXYLT1 HERPUD1 HINT3 HNRNPLL HOOK3 HSPH1 IL17RD IPMK ITGA9 JAZF1 KAT2B KIAA0408 KIAA1958 KIF5B KIF5C KLF12 KLF3 KNL1
KRAS LIMS1 LIX1L LMBRD2 LPGAT1 LRP11 LRRC58 LUC7L2 LYRM7 LYST MAGI3 MAGT1 MAN1A1 MARCHF5 MARCKS MINDY2 MINPP1 MLEC MMP16 MON2 MSMO1 MTDH N4BP2 NBPF15 NFAT5
NPHP3 NR1D2 NUDT4 OSBPL8 OSTM1 PAK2 PALS2 PAN3 PANK3 PAQR3 PDE10A PDE3B PDS5A PDZD8 PGAP1 PGRMC2 PHF10 PICALM PLEKHA2 PLPPR5 PM20D2 PMS1 PPP1R12B PPP2R5A PPP2R5E
PPP3CA PPP3CB PRKAA2 PRKAR2A PRKAR2B PRKCI PROX1 PTEN PTGES3 PTP4A1 PTPN4 PURB PUS7L QKI RAB10 RAB14 RAB6A RALGAPA1 RAP2C RASA2 RASSF8 RB1 RBAK RBMS1 RCAN3
RFX3 RHOBTB3 RHOQ RNF139 ROCK2 RPS6KA6 RSBN1 RTN4 RUFY3 SAMD4A SCAI SERP1 SERTAD4 SESN3 SFT2D2 SKIL SLC25A36 SLC30A1 SLC30A5 SLC35A3 SLC4A7 SLK SMC4 SMCHD1 SOCS4
SPAST STARD4 STK17A STT3B STXBP5 STYX SUZ12 SYCP2 SYNJ2BP SYNPO2 TAF13 TAPT1 TASOR TBC1D12 TBCK TIA1 TM9SF3 TMED7 TMEM181 TMEM33 TMEM65 TMEM87B TMTC2 TOP2B TPD52
TTLL7 UBE2H UBP1 UBXN2A VPS13A VPS13C VPS54 XPO1 ZBTB37 ZDBF2 ZDHHC20 ZKSCAN1 ZMYM1 ZNF107 ZNF117 ZNF121 ZNF252P ZNF367 ZNF37BP ZNF518A ZNF680 ZNF704 ZNRF2 ZSCAN30 ZYG11B
